# acronycine

Organism: Homo sapiens
Source: Harmonizome dataset LINCS L1000 CMAP Chemical Perturbation Consensus Signatures
Set type: small molecule perturbation
Association: gene-small molecule associations by differential expression of gene following small molecule perturbation
Measurement: gene expression by L1000 assay

Increased expression (89):
- TICAM1 (TIR domain containing adaptor molecule 1)
- CLDN4 (claudin 4)
- CLDN7 (claudin 7)
- CDH3 (cadherin 3)
- SOX4 (SRY-box transcription factor 4)
- XIC (X chromosome inactivation center)
- POLDIP2 (DNA polymerase delta interacting protein 2)
- CSNK1E (casein kinase 1 epsilon)
- GAB1 (GRB2 associated binding protein 1)
- CFLAR (CASP8 and FADD like apoptosis regulator)
- ITGB6 (integrin subunit beta 6)
- ERBB3 (erb-b2 receptor tyrosine kinase 3)
- RGS2 (regulator of G protein signaling 2)
- SCEL (sciellin)
- CLIC3 (CLIC family member 3)
- SYTL2 (synaptotagmin like 2)
- TDRD7 (tudor domain containing 7)
- ANXA3 (annexin A3)
- GPRC5A (G protein-coupled receptor class C group 5 member A)
- SLC6A2 (solute carrier family 6 member 2)
- ZNF365 (zinc finger protein 365)
- CRYBG2 (crystallin beta-gamma domain containing 2)
- TMPRSS11E (transmembrane serine protease 11E)
- CAMK2N1 (calcium/calmodulin dependent protein kinase II inhibitor 1)
- ANXA11 (annexin A11)
- CDA (cytidine deaminase)
- SLC6A14 (solute carrier family 6 member 14)
- SH3BGRL3 (SH3 domain binding glutamate rich protein like 3)
- PAK1 (p21 (RAC1) activated kinase 1)
- FOXG1 (forkhead box G1)
- MYD88 (MYD88 innate immune signal transduction adaptor)
- FRYL (FRY like transcription coactivator)
- CCNB1 (cyclin B1)
- KRT19 (keratin 19)
- PRSS8 (serine protease 8)
- ZNF185 (zinc finger protein 185 with LIM domain)
- CASP10 (caspase 10)
- TSPAN13 (tetraspanin 13)
- STAP2 (signal transducing adaptor family member 2)
- CEACAM1 (CEA cell adhesion molecule 1)
- ST6GALNAC2 (ST6 N-acetylgalactosaminide alpha-2,6-sialyltransferase 2)
- KRCC1 (lysine rich coiled-coil 1)
- FGD6 (FYVE, RhoGEF and PH domain containing 6)
- SPTLC2 (serine palmitoyltransferase long chain base subunit 2)
- SEC14L2 (SEC14 like lipid binding 2)
- PLEK2 (pleckstrin 2)
- RASA1 (RAS p21 protein activator 1)
- TFF1 (trefoil factor 1)
- GJB3 (gap junction protein beta 3)
- PKIG (cAMP-dependent protein kinase inhibitor gamma)
- DUOX2 (dual oxidase 2)
- TPM4 (tropomyosin 4)
- IRF6 (interferon regulatory factor 6)
- CTSV (cathepsin V)
- BMPR2 (bone morphogenetic protein receptor type 2)
- INPP4B (inositol polyphosphate-4-phosphatase type II B)
- KDELR3 (KDEL endoplasmic reticulum protein retention receptor 3)
- KCNK1 (potassium two pore domain channel subfamily K member 1)
- TMC6 (transmembrane channel like 6)
- CLMN (calmin)
- MAPK3 (mitogen-activated protein kinase 3)
- SERPINB8 (serpin family B member 8)
- ITPKC (inositol-trisphosphate 3-kinase C)
- FLNB (filamin B)
- SLC2A1 (solute carrier family 2 member 1)
- OR7E14P (olfactory receptor family 7 subfamily E member 14 pseudogene)
- TCEA2 (transcription elongation factor A2)
- BNIP3L (BCL2 interacting protein 3 like)
- OPTN (optineurin)
- CCNG2 (cyclin G2)
- BTBD8 (BTB domain containing 8)
- SRCAP (Snf2 related CREBBP activator protein)
- PLCD1 (phospholipase C delta 1)
- MAP3K13 (mitogen-activated protein kinase kinase kinase 13)
- SMAGP (small cell adhesion glycoprotein)
- DYNC1I2 (dynein cytoplasmic 1 intermediate chain 2)
- IL4R (interleukin 4 receptor)
- FUT3 (fucosyltransferase 3 (Lewis blood group))
- LAMC2 (laminin subunit gamma 2)
- PPP2R2A (protein phosphatase 2 regulatory subunit Balpha)
- CLCA4 (chloride channel accessory 4)
- CAMKV (CaM kinase like vesicle associated)
- SPINK4 (serine peptidase inhibitor Kazal type 4)
- MSTN (myostatin)
- CASP5 (caspase 5)
- TNFSF10 (TNF superfamily member 10)
- TSPAN14 (tetraspanin 14)
- RHOA (ras homolog family member A)
- MYO1E (myosin IE)

Decreased expression (82):
RPS4Y1 TMX2 FADS1 DDX10 SNHG3 SQSTM1 TUBGCP5 SETD6 NKAPD1 IFT74 DHX57 ZSCAN5A ZNF551 UPF3A MAP7D3 DEGS1 ZNF45 PIGB TUBGCP3 CIAPIN1 SLC7A11 TBC1D8 ALG3 POGLUT2 ZNF473
ZNF227 SLC3A2 CUL5 ARHGAP6 CCNJ TXNRD1 DRC8 ZSCAN12 WDR3 EFCAB6 ZNF8 NAA16 H2BC12 SNX1 SETD4 ANKMY1 DKC1 CRTAC1 BCOR ZSCAN31 PRPF39 CSPP1 OGFOD2 SIGLEC1 HMGCS1
PPIB PPIEL QTRT1 AHCTF1 ZNF180 RAPSN LSG1 GNL3 TP63 TJAP1 ICE2 SNRNP40 RPLP0 TSC22D3 PHGDH CCDC7 ZNF134 DOLK LRP8 AIMP2 URB2 NAXD BAMBI ENOX1 TWNK
SAE1 DYNC2H1 SUGP2 COA7 WDR74 SAFB2 INTS7
